Organism: Homo sapiens
Source: Enrichr library L1000 Kinase and GPCR Perturbations
Set type: genes differentially expressed after knockdown, knockout, mutation or overexpression of the named gene
Resource: https://clue.io/

Up-regulated or higher (300):
MTF1, TAAR3P, CCT8L2, SPTBN5, ZFTRAF1, SPAG11A, S100A5, SLC48A1, ASCL3, LRRC37BP1, WSCD2, FSTL4, AOC4P, MAP3K12, EEF2KMT, PRDM5, VIPR2, HHLA1, MGAT3, GPATCH4, POLL, FAM86B1, VPS53, PREX2, RPL10,
MTMR8, UTF1, ZNF384, ZIC4, CA5BP1, LLGL1, TLX3, NCR2, NR6A1, GPR31, CCDC57, NR2F6, SSTR5, KCNA2, ERCC4, AFF2, TAF1, FBXL18, MAP3K19, THPO, SPATA2, OGFOD2, C3orf36, LRRC75B, TEX13A,
GNB5, RSPH6A, CCDC87, TNK2, HPS1, SNTA1, B9D1, P2RX6, RARB, LOC100129648, NFKBIB, TCL6, UBC, SIRT3, SAMD4B, ALDOA, ALDH7A1, PRKN, UCP3, COL5A3, NPC1L1, CACNA1F, RXRB, GBX2, ATXN7L1,
PAX7, MUTYH, C22orf46P, HTR4, CEACAM21, ZSCAN32, SLC28A2, HGH1, HDAC6, RGSL1, PIN1P1, INSL3, KCNMB3, EPN3, PDE11A, ZNF79, TRIM46, FLT3LG, IQCE, CATSPERZ, BMP8A, MASP2, KIR2DL4, PEX16, CFAP70,
POU4F3, PRMT8, HTR7, TFDP3, ELOA2, ARHGEF38, EEF1G, TMEM59L, MOCS3, PCDHB1, FGF16, DHX58, ST20, GPR27, FRS3, ATXN8OS, POU6F1, ZNF154, GUCA1A, CEP164, PRDM11, RPS24, DRD5, SAG, YY2,
LPAL2, NEUROD4, RBMXL2, OR2B2, ABCC8, AVP, G6PC2, NOS1, GABRG3, SARS2, ANGPT4, TRIM17, CATSPERG, OR10H3, LARGE1, DOC2B, H2AP, DPH5, GCDH, RPIA, LRRC3, CDK3, MASP1, NAGLU, RIMS2,
PRM1, TRPV1, ZNF155, TRPC5, LGALS13, OR7E156P, CHRNB3, H3C6, SMIM2, AMELY, SLC22A14, TLL2, ELP6, TMLHE, HOXA6, RPS4X, SMYD5, CRTC1, DNAH3, SLC5A5, KHDRBS2, PSMD5, TMPRSS6, TAF6L, SDC1,
SSBP2, ZNF235, PLAC1, LIMK1, GLP1R, RORC, GRIP1, SLC1A2, CAMK2B, SLC16A5, RBMY2FP, PFKFB1, LOC100294145, RUNX2, RPS15A, E2F2, OR52A1, MRPS12, CAPN11, GRIN1, NAA80, OAZ3, ALX4, HNF4A, TRPC7,
PRAMEF12, KCNJ9, CCKAR, LPCAT3, GJB4, CYP3A4, LINC00574, MVD, TUB, PPFIA2, RPS3A, LHCGR, JAK3, CD58, CLSTN3, CTNNA3, PTH, CACNB1, FAM86C1P, TSNAXIP1, OXLD1, ZNF335, HTR3B, DAB1, KDM8,
HTR1A, SLC29A2, DKFZP434A062, S100G, IRF2BP1, MYCNOS, LILRP2, SMAD6, ADAM5, MZF1, ZNF614, TNP2, TREML2, GGA3, MBL1P, TBX5, GEMIN7, NIPSNAP1, TRPV5, MAG, OR10C1, AURKC, KCNV2, PLD2, EFR3B,
MED25, ART1, ZNF816, SIRT5, CA5B, SARDH, STK16, RPL13A, MTHFR, CASR, GPR75, CTRC, OCM2, ADRA1D, PLAAT2, LRRC14, C1orf50, SPEF1, KDM4A, PRDM16, PRR34, CYP1A2, MAP1A, RPS14, HDHD3,
KIAA1654, GRPR, GEMIN8, ACHE, ZSCAN12, DCHS2, CFAP74, LRIT1, LOC730227, UBE2D4, ERN1, SEMA4G, LRRC61, CLCN1, SLC13A2, HSPA1L, H3C12, FOXH1, GP9, MOGAT2, APBA1, ZSWIM1, CPLANE2, PLAC4, HAAO

Down-regulated or lower (300):
ABCD2, ABL2, ACOX3, ADCK2, ADRA1B, AKIRIN2-AS1, AMH, ANKLE2, ANKRD34C, AP4E1, ARHGAP11A, ARHGEF2, ATP8B3, ATP9B, ATXN3, BAHD1, BCAP31, BLVRA, BPESC1, BRD1, BTC, BTRC, CACNA1C, CCDC144A, CCDC82,
CD63, CDH9, CDK13, CDY1, CENPC, CEP152, CEP295, CEP72, CFAP68, CGRRF1, CIB2, CINP, CLSPN, CLTA, CMKLR2, CNKSR2, CNOT4, COQ7, CRHR1, CRYBB3, CRYBG1, CRYGB, CSNK1A1, CUL3, CYP2U1,
CYTH3, DAPK3, DDX23, DHRS7, DIAPH3, DLD, DNAJA3, DRICH1, DYM, ECD, EEF1AKMT2, EIF1B, ENOPH1, EPM2A, ESS2, EXOC6B, FABP5, FAM106A, FAM13C, FAM204A, FAM224A, FASTKD2, FBXO22, FBXO4, FEM1B,
FGF5, FOXC2, FRAS1, GALR2, GARNL3, GCM2, GIPR, GOLGA6A, GP6, GPR132, GPR135, GPR157, GRIK4, GRM5, GRM8, GTSE1, H4C6, H4C7, HCG9, HCRTR1, HNRNPA3P1, HNRNPM, HS3ST3B1, HSD17B10, HTN1,
HTR6, HUNK, ID2B, IER3, IFNW1, IFT54, IKZF2, JMJD6, JPH2, KCNC2, KIAA0087, KIF15, KIF24, KIR2DL1, KIR2DL3, KIR3DL1, KLF12, KLHL18, KLHL25, KLHL29, KLRC4, KNL1, KRT19P2, KRT32, KRT35,
KRT36, LAMA4, LATS1, LCAT, LCOR, LEFTY1, LINC00588, LINC00837, LOC100505960, LOC100507164, LOC646934, LPGAT1, LTB4R2, MAGEC3, MAP2K5, MAP4K5, MBD2, MCF2, MCF2L2, MCFD2, MEF2A, MGC4859, MIA2, MLNR, MLXIP,
MSR1, MTNR1A, MTOR, MUC7, MYEF2, MYO7B, NACA2, NDST1, NDUFAF5, NECAP2, NEU2, NF1, NHERF2, NIN, NOL10, NPVF, NPY2R, NRDE2, NRTN, NYX, OLAH, OPN1SW, OR1A2, OR1E1, OR2B6,
OR2F1, OR2F2, OR2J3, OR3A3, OR7A17, OSTM1, OTUD7B, PAX4, PBOV1, PBRM1, PCDHA10, PCDHB17P, PCDHB8, PCDHGB5, PCDHGC3, PCNX1, PCYT1B, PDE12, PDE6D, PHC3, PHF14, PHLPP1, PKNOX1, PLAA, PLOD3,
PLSCR2, POFUT2, POLA2, POLG, PPARA, PPBPP2, PRDM8, PTBP1, PTGDR, PTPRJ, PURG, PYHIN1, QTMAN, RAB1A, RAB28, RAD21L1, RALGAPA1, RAP1GAP, RBM26, RER1, RFC1, RFX3, RGS12, RHEB, RINT1,
RPA4, RPL24, RPL29, RPL3, RPL34, RPS16, RPS4Y1, RPS6, RPS7, RS1, S1PR2, SAA3P, SAFB, SBNO1, SIGLEC8, SLC13A1, SLC25A31, SLC2A4, SLC39A2, SLC4A10, SLC4A7, SLC8A1, SMARCA2, SNAPC3, SNTG2,
SP3P, SPIN2A, SPO11, SPRR2C, SPTBN1, SRCAP, SRF, SSTR2, ST8SIA3, STAMBPL1, STK38, STRN, STX4, TACC1, TAS2R16, TBL1Y, THAP9, TIGD6, TIMELESS, TMEM156, TMOD2, TMSB10, TNXB, TPT1, TRAIP,
TRMT44, TRPM1, TSPAN2, UBE2D2, UBE3A, UBR4, USH2A, USP24, USP29, VAV1, VEGFB, VPS13A, VPS13C, VPS16, XCR1, XIAP, XPO6, YME1L1, ZBTB14, ZC3H7A, ZC3H7B, ZCCHC4, ZNF225, ZNF609, ZXDB

Gene list: CSNK1A1 knockdown 96h PC3
